Organism: Homo sapiens
Source: Harmonizome dataset Tahoe Therapeutics Tahoe 100M Perturbation Atlas
Set type: drug perturbation
Association: gene-drug perturbation associations by differential expression of gene following drug perturbation
Measurement: gene expression by RNA-seq

Increased expression (100):
FN1, NDRG1, IGF2, GBE1, HSP90B1, PLOD2, PRELID2, RNF149, UBA2, RPS8, HSP90AB1, METTL15, MDM2, PICALM, PDPK1, KLF7, EIF4B, NFIB, B2M, EIF1, ROBO1, EGLN3, SBF2, YWHAE, NPTN,
PCGF5, AFF1, YEATS2, NAMPT, RIGI, PTTG1IP, DST, KDM7A, EIF4G2, NEDD4L, SLC2A1, P4HA1, ANKHD1, MYH9, ANKRD11, HNRNPC, DLG1, HNRNPA1, DICER1, BTBD9, CXXC1, EEF2, LAMB3, NKD1, KRT18,
HNRNPH1, HOOK2, MXI1, NFKBIZ, COPB2, GOLGA4, MT2A, RNF24, DDX3X, MAP1B, ACAP2, TTC3, BNIP3L, FAF1, RB1CC1, NBAS, CARD16, PCBP2, SPTBN1, PAG1, CEMIP2, WDPCP, DSPP, GHITM, IARS1,
VPS13C, COG5, N4BP2L2, HDAC8, RBM39, PRKG1, RPS12, RPS6KC1, PDE8A, GFPT1, IMMP2L, KDM3A, FLNB, ZCCHC7, SOD2, ZNF148, RPS17, B4GALT5, MMAB, SLC39A8, ERO1A, RORA, ADNP, HNRNPU, RPS27A

Decreased expression (100):
- LMO7 (LIM domain 7)
- ITGA2 (integrin subunit alpha 2)
- VIM (vimentin)
- BACE2 (beta-secretase 2)
- ATOSA (atos homolog A)
- CTNNA1 (catenin alpha 1)
- SEMA3C (semaphorin 3C)
- PTMA (prothymosin alpha)
- NCOA3 (nuclear receptor coactivator 3)
- AHNAK (AHNAK nucleoprotein)
- PABPC1 (poly(A) binding protein cytoplasmic 1)
- SAMD4A (sterile alpha motif domain containing 4A)
- PAFAH1B1 (platelet activating factor acetylhydrolase 1b regulatory subunit 1)
- SRPK2 (SRSF protein kinase 2)
- PITPNC1 (phosphatidylinositol transfer protein cytoplasmic 1)
- GAPDH (glyceraldehyde-3-phosphate dehydrogenase)
- RPS6 (ribosomal protein S6)
- GPRC5A (G protein-coupled receptor class C group 5 member A)
- UBE2H (ubiquitin conjugating enzyme E2 H)
- TMSB10 (thymosin beta 10)
- CYP1B1 (cytochrome P450 family 1 subfamily B member 1)
- SNX9 (sorting nexin 9)
- MUC16 (mucin 16, cell surface associated)
- SLMAP (sarcolemma associated protein)
- RPL19 (ribosomal protein L19)
- ATP2C2 (ATPase secretory pathway Ca2+ transporting 2)
- BTG1 (BTG anti-proliferation factor 1)
- EGFR (epidermal growth factor receptor)
- TNPO1 (transportin 1)
- YWHAZ (tyrosine 3-monooxygenase/tryptophan 5-monooxygenase activation protein zeta)
- CPEB4 (cytoplasmic polyadenylation element binding protein 4)
- FTL (ferritin light chain)
- KRT17 (keratin 17)
- TMOD3 (tropomodulin 3)
- AGAP1 (ArfGAP with GTPase domain, ankyrin repeat and PH domain 1)
- SLC7A2 (solute carrier family 7 member 2)
- JMJD1C (jumonji domain containing 1C)
- MYO1E (myosin IE)
- SAMD12 (sterile alpha motif domain containing 12)
- TXNIP (thioredoxin interacting protein)
- H3-3B (H3.3 histone B)
- MKLN1 (muskelin 1)
- TJP1 (tight junction protein 1)
- S100A6 (S100 calcium binding protein A6)
- SVIL (supervillin)
- EZR (ezrin)
- AP3B1 (adaptor related protein complex 3 subunit beta 1)
- MGAT5 (alpha-1,6-mannosylglycoprotein 6-beta-N-acetylglucosaminyltransferase)
- RBM47 (RNA binding motif protein 47)
- ANXA1 (annexin A1)
- PTPN12 (protein tyrosine phosphatase non-receptor type 12)
- CUX1 (cut like homeobox 1)
- KTN1 (kinectin 1)
- RPL35A (ribosomal protein L35a)
- CDK13 (cyclin dependent kinase 13)
- PPP1R12A (protein phosphatase 1 regulatory subunit 12A)
- GPCPD1 (glycerophosphocholine phosphodiesterase 1)
- KATNBL1 (katanin regulatory subunit B1 like 1)
- NT5C2 (5'-nucleotidase, cytosolic II)
- SQSTM1 (sequestosome 1)
- S100A9 (S100 calcium binding protein A9)
- LRRFIP1 (LRR binding FLII interacting protein 1)
- MAN2A1 (mannosidase alpha class 2A member 1)
- CLIP1 (CAP-Gly domain containing linker protein 1)
- HMGA1 (high mobility group AT-hook 1)
- RALA (RAS like proto-oncogene A)
- CD2AP (CD2 associated protein)
- ARIH1 (ariadne RBR E3 ubiquitin protein ligase 1)
- GULP1 (GULP PTB domain containing engulfment adaptor 1)
- MPRIP (myosin phosphatase Rho interacting protein)
- BZW1 (basic leucine zipper and W2 domains 1)
- PMEPA1 (prostate transmembrane protein, androgen induced 1)
- TPR (translocated promoter region, nuclear basket protein)
- SYNE2 (spectrin repeat containing nuclear envelope protein 2)
- ACTG1 (actin gamma 1)
- TRIO (trio Rho guanine nucleotide exchange factor)
- NFAT5 (nuclear factor of activated T cells 5)
- INPP4B (inositol polyphosphate-4-phosphatase type II B)
- LGALS3 (galectin 3)
- ATXN1 (ataxin 1)
- HSPA5 (heat shock protein family A (Hsp70) member 5)
- SLC12A6 (solute carrier family 12 member 6)
- RPS6KA3 (ribosomal protein S6 kinase A3)
- POTEF (POTE ankyrin domain family member F)
- EXT1 (exostosin glycosyltransferase 1)
- BAIAP2L1 (BAR/IMD domain containing adaptor protein 2 like 1)
- MACC1 (MET transcriptional regulator MACC1)
- ITGB1 (integrin subunit beta 1)
- NHSL1 (NHS like 1)
- HSPD1 (heat shock protein family D (Hsp60) member 1)
- JUN (Jun proto-oncogene, AP-1 transcription factor subunit)
- CSNK1A1 (casein kinase 1 alpha 1)
- TMEM123 (transmembrane protein 123)
- ATP2B1 (ATPase plasma membrane Ca2+ transporting 1)
- RAB1A (RAB1A, member RAS oncogene family)
- PLEKHA1 (pleckstrin homology domain containing A1)
- CEMIP (cell migration inducing hyaluronidase 1)
- CAPN2 (calpain 2)
- TSC22D2 (TSC22 domain family member 2)
- ABLIM1 (actin binding LIM protein 1)

Gene set: Altretamine_NCI-H2122
Altretamine perturbation in NCI-H2122 cell line (Tahoe Therapeutics)
